# CPC014 A549 6H-stock1s-53863-10.0

Organism: Homo sapiens
Source: Enrichr library LINCS L1000 Chem Pert
Set type: genes differentially expressed after treatment with a drug or compound
Resource: https://clue.io/

Up-regulated or higher (78):
- FBXO24 (F-box protein 24)
- LRPAP1 (LDL receptor related protein associated protein 1)
- RTN3 (reticulon 3)
- EPHB2 (EPH receptor B2)
- PTK2B (protein tyrosine kinase 2 beta)
- ERLIN1 (ER lipid raft associated 1)
- CTRB2 (chymotrypsinogen B2)
- DBH (dopamine beta-hydroxylase)
- ZNHIT6 (zinc finger HIT-type containing 6)
- CA14 (carbonic anhydrase 14)
- KNL1 (kinetochore scaffold 1)
- IGHM (immunoglobulin heavy constant mu)
- PTPN22 (protein tyrosine phosphatase non-receptor type 22)
- IL16 (interleukin 16)
- ADH5 (alcohol dehydrogenase 5 (class III), chi polypeptide)
- ZNF79 (zinc finger protein 79)
- ATN1 (atrophin 1)
- FZD3 (frizzled class receptor 3)
- CDK10 (cyclin dependent kinase 10)
- ZC3H7B (zinc finger CCCH-type containing 7B)
- NOS3 (nitric oxide synthase 3)
- MT1G (metallothionein 1G)
- C5 (complement C5)
- JPT2 (Jupiter microtubule associated homolog 2)
- MELK (maternal embryonic leucine zipper kinase)
- MTF1 (metal regulatory transcription factor 1)
- EZH1 (enhancer of zeste 1 polycomb repressive complex 2 subunit)
- ING1 (inhibitor of growth family member 1)
- NR2F6 (nuclear receptor subfamily 2 group F member 6)
- ZNHIT3 (zinc finger HIT-type containing 3)
- CLCNKB (chloride voltage-gated channel Kb)
- UTP14A (UTP14A small subunit processome component)
- CNOT8 (CCR4-NOT transcription complex subunit 8)
- AOX1 (aldehyde oxidase 1)
- ECEL1 (endothelin converting enzyme like 1)
- ZNHIT2 (zinc finger HIT-type containing 2)
- KCNJ12 (potassium inwardly rectifying channel subfamily J member 12)
- ADGRE5 (adhesion G protein-coupled receptor E5)
- AMFR (autocrine motility factor receptor)
- MTMR7 (myotubularin related protein 7)
- EAF2 (ELL associated factor 2)
- ZXDC (ZXD family zinc finger C)
- NRP1 (neuropilin 1)
- SPOCK1 (SPARC (osteonectin), cwcv and kazal like domains proteoglycan 1)
- PSMB5 (proteasome 20S subunit beta 5)
- CRIPT (CXXC repeat containing interactor of PDZ3 domain)
- MAP2K2 (mitogen-activated protein kinase kinase 2)
- ITGA2B (integrin subunit alpha 2b)
- GLO1 (glyoxalase I)
- B9D2 (B9 domain containing 2)
- CNOT6 (CCR4-NOT transcription complex subunit 6)
- HNRNPA3 (heterogeneous nuclear ribonucleoprotein A3)
- ITGA7 (integrin subunit alpha 7)
- NBR1 (NBR1 autophagy cargo receptor)
- ITGA4 (integrin subunit alpha 4)
- IFI44L (interferon induced protein 44 like)
- DICER1 (dicer 1, ribonuclease III)
- HSP90B1 (heat shock protein 90 beta family member 1)
- CTTN (cortactin)
- LOC145678
- PKP3 (plakophilin 3)
- GLP2R (glucagon like peptide 2 receptor)
- LAMB3 (laminin subunit beta 3)
- ADRA1A (adrenoceptor alpha 1A)
- EDA (ectodysplasin A)
- IL22RA1 (interleukin 22 receptor subunit alpha 1)
- TRIM13 (tripartite motif containing 13)
- RARB (retinoic acid receptor beta)
- ZNF783 (zinc finger protein 783)
- NCR3 (natural cytotoxicity triggering receptor 3)
- MEIS3P1 (Meis homeobox 3 pseudogene 1)
- FKBP1A (FKBP prolyl isomerase 1A)
- TLCD3A (TLC domain containing 3A)
- INF2 (inverted formin 2)
- CAPRIN1 (cell cycle associated protein 1)
- ARHGAP33 (Rho GTPase activating protein 33)
- BTF3P11 (basic transcription factor 3 pseudogene 11)
- CNOT3 (CCR4-NOT transcription complex subunit 3)

Down-regulated or lower (35):
ACO2, ACSBG1, ADCK2, ADCY2, ALDOA, B3GALT1, B4GALNT1, B4GALT7, BAD, C6orf62, CLEC1B, COPZ1, CTAG2, DEGS1, DIAPH2-AS1, DPY19L2P2, DPYD, EFNA4, EIF4A1, ELF4, FAM149B1, FERMT2, GATA3, HK1, HROB,
NUS1P3, PLEKHH3, RAB3GAP1, RECK, RETREG1, SINHCAF, STAT5B, TMCO1, TP53BP1, ZNF821
